BF-61-BY15_10uM
Homo sapiens, Harmonizome dataset NIBR DRUG-seq U2OS MoA Box Gene Expression Profiles

Dose=10uM, 5-[6-[[(2S,3R)-2-methyl-1-azabicyclo[2.2.2]octan-3-yl]oxy]pyridazin-3-yl]-1H-indole targeting CHRNA7 (Novartis, 50914971)

Link: https://pubchem.ncbi.nlm.nih.gov/compound/50914971
Set type: drug perturbation
Association: gene-drug perturbation associations by differential expression of gene following drug perturbation
Measurement: gene expression by RNA-seq

Increased expression (3):
URGCP-MRPS24, FOXD4, SCD
